Organism: Homo sapiens
Source: Enrichr library Sciplex Drug Perturbation Signatures 2025
Set type: genes differentially expressed after treatment with a drug or compound
Resource: https://jaspar.elixir.no/

Up-regulated or higher (499):
TAF3, UBC, GNPDA1, ABTB2, SMARCC1, SLC1A5, UQCRC2, HSPD1, CDCA4, YARS1, NAP1L1, MDH2, HDLBP, GPBP1, TPR, SPTLC2, KIF5B, CANX, RPS9, FKBP1A, LITAF, TMBIM6, RPS29, CPLX2, SUMO2,
GTF2I, TBC1D16, ZNF280D, CAMK1D, RPL39, ENO1, CLIP1, FRK, SLC39A6, PRSS3, RPL35, FGG, CUEDC1, MLXIP, H2AZ2, PTPN11, TRAM1, CTSD, EIF1, HSPA4, RPS3, INTS7, GAPDH, PAIP2, LGALS3BP,
CERT1, DIS3L, PPM1B, RPLP1, EEA1, ASXL2, TCTN3, CPSF2, KPNA3, ITGB3BP, CYBC1, S100A6, SERF2, GRID1, HCFC1, CD55, ADAM10, CEP192, FOXRED2, NHERF1, AGPAT2, CBFB, RPL10A, ZBTB35, ADRM1,
RPL38, EPB41L1, DNMT1, DKK1, HSD17B11, MMAB, HNF1A, RAB5A, RPL36A, MARCKS, VGLL4, DGLUCY, IGFBP4, CNOT1, BICC1, LRRC23, HUWE1, ZFP36L2, RNF43, CRIP2, TLN1, TXNRD1, PRSS23, HM13, DNAJC22,
ZKSCAN1, VPS35, EIF2S2, TGOLN2, NR3C1, RARRES1, DAD1, RSL24D1, CORO1B, GNS, SMIM44, CALR, PWWP2A, ROCK1, DHX8, EZR, S100A11, RPS11, POLR2I, MYO5C, PLD3, CAPZA1, TM4SF20, RNF103-CHMP3, GALNT1,
IGSF1, CTDSPL2, ATAD2, HOMER2, DDB1, TMEM181, RAB2A, CFH, GABRB3, DPP3, NFIX, NSD3, DENND11, RBBP6, PARD6B, HSP90B1, GOLGB1, TMCC1, RBM15, POLR2L, GPX2, ATP9A, FBXL17, TIMELESS, IGF1R,
COX6A1, SLC7A5, DHDDS, SYMPK, MYADM, CCT3, DBI, PSMD5, MYCBP2, RTN4RL2, MAVS, CDK5RAP2, MUSK, FLNA, CCNT2, LAMP2, RABAC1, RPS23, TMSB10, PCDH9, EPDR1, LOC102724023, CXXC5, RPLP2, FBXW8,
HNRNPUL1, IDS, DSTN, RPL23, LRRC58, NFE2L1, RPL37, DYNLRB1, RPS12, RPS5, NLN, LRP10, KCNH8, ACO1, KRT7, RPL34, CREBBP, PCLAF, PI4KA, SLC3A2, BCL7C, ETS2, CAND1, TMEM179B, SLC19A1,
COX6B1, WNT7B, DERA, ABTB3, COX5B, LCORL, PRKCI, DHRS3, COPB2, RAD23B, SPATS2L, POT1, DNASE2, RNF213, ARF3, SKIC3, TBC1D9, RPL6, FTH1, ABHD2, RPS2, AKR1C2, METTL26, RRBP1, CAPNS1,
RPS13, EXOC5, CLTB, ADAM9, KLF13, CALM1, AKR1C3, CUEDC2, WDR17, GIPC1, RABEPK, CENPF, PINK1, DHRS7B, GCLM, PLEKHA1, MAGED1, RPL7A, CREB3L2, S100A4, SLC22A23, RPLP0, TPM3, SLC38A10, SLCO3A1,
RPS19, RPL13A, STAU2, METAP2, ARID1B, GPR135, RRM1, EIF5B, LARP4B, ARHGAP18, SETX, RPS21, AKAP1, NAA50, PANK2, RPL15, FHIT, ACTN4, TPI1, PANK3, CNOT4, TSKU, JUP, CA12, ADD3,
ERBIN, SOD2, ALDH3A1, JAK1, UBL4A, D2HGDH, EML6, DPY19L1, YIPF5, SLC35F6, CYP4F3, AREG, PHPT1, ALDH3B1, SUCLG2, ALDH1A1, TRAP1, TTC23, RPS15, BMPR2, PTP4A2, CYBA, RPL8, LUZP1, AP2M1,
GNA11, PTMS, RPS6KA3, GRB2, PTMA, RPL37A, SYNE2, ARHGAP35, PHGDH, S100A10, LOC112694756, KMT2E, TM4SF1, ALDH3A2, TPD52L1, FAM234A, NQO1, ALCAM, TMEM33, PSMB2, STX12, MEGF8, TMEM245, FTL, ATP2A2,
RPS8, UBAP1, MAGT1, XRCC2, SCD, PCYOX1, RPL30, TPM2, DNAH14, KIAA0319, MRTFA, YWHAB, CST3, PSAT1, BRD10, PGRMC1, KAT6A, ADAM17, AHNAK2, RHOBTB3, MKNK2, BARD1, PUM3, TBCD, SCN9A,
PRRC2B, REEP5, DIAPH1, FAM168B, TTC3, PLEKHM1, TNFRSF10D, LPIN1, MLEC, CLU, CPAP, CHD9, CEACAM1, VPS72, MTCH2, CLDN2, PLEKHA6, RPL3, KIAA0319L, ABHD3, TM9SF3, BRD4, PCM1, UBR5, EIF3A,
KANTR, CLPTM1, SYTL2, MATN2, MROH1, ATXN2, ITGB1, SUZ12, GTF2H1, RPL12, APRT, GTSE1, LAMP1, RPS16, PHTF2, CAVIN1, USP11, MTPN, RPL26, VIM, FBXL20, CFDP1, CELF1, UBE2B, WNK1,
DPP8, MAN2A1, MRPS27, P3H4, BLVRB, PFN1, CCDC47, SF1, BCL2L1, GNPTAB, COL18A1, GMCL1, HADHA, IQGAP1, CDK13, RPL28, TOP2A, RABL6, IRF2BP2, EMC8, FAM120A, TASOR2, SERINC3, ERC2, RPL4,
SNRPA, RPS6, NRCAM, MICU1, PABPC1, SRC, ATG9A, IL17RA, KIF20B, ZDHHC9, NEO1, SSR4, RPS17, DCAF7, SLC7A11, GFOD1, BCL9L, SLC25A13, SLC2A1, GULP1, MAP3K20, ASPM, MARCHF6, GSTP1, TAPBP,
AKR1C1, ZBTB20, EEF2, G6PC3, POTEF, KRT18, USP9X, CD63, RPL19, AKR1B10, CKAP4, GPC6, CD151, ANP32B, RNPS1, ATP1B1, HELLS, PRDX1, MFHAS1, RPS27L, SF3B1, MCFD2, MAFG, CAMSAP2, KRT8,
UBE2D3, PLOD2, CD81, ACLY, TKT, EPHX1, RPL32, ELF3, WDR43, TNPO3, ABL1, DSPP, ABLIM1, SNX6, DHCR7, SFTPA2, CTSB, TSPAN3, NGLY1, CEP128, MRPL13, PTGES2, OSBPL8, SETD5

Down-regulated or lower (500):
SUPT3H, KANK1, PCNX2, TOP6BL, MTCL2, PRPSAP2, NEBL, GNE, ASAP1, PLPP1, EVA1C, CDK12, DCAF1, TANC2, PPP2R2C, VTI1A, PTPRS, KDSR, PEAK1, LRIF1, DOCK4, TCP11L1, GRAMD1B, PAQR5, SND1,
ATRX, SMAD2, PACS1, MAP4K4, LIMK1, NCOA7, MAP1B, TMPRSS4, DCP1A, PDE7A, SYT1, UNC13A, PATJ, KDELR1, PPP1R12A, PPP1R21, STX8, SNX5, CAMKMT, EPAS1, MSRB3, PA2G4, BMPR1B, PDE4B, PPP3CA,
FNBP4, SPIDR, ETNK1, USP25, BMERB1, CRIM1, CAMK2G, TTC28, LPGAT1, EGFR, ROBO1, CDC27, ECE1, CUX1, WDR20, TBC1D5, RPN1, ADGRA3, KMT2A, MPG, UBR3, MDM2, ATM, SH2D4A, SCAF8,
AKAP12, FMNL2, SLC35B4, SLC35F3, LUC7L3, ASCC3, CCDC88A, CCNT1, NBEAL1, WIPF1, ARHGEF28, UBASH3B, PDSS2, RBM47, OLA1, GMDS, ANKIB1, ITPRIPL2, CACNA1D, FOSL1, PDIA5, NOVA1, PLEKHA5, CAMK2D, CD44,
MYO9B, CDC42SE2, LRP5, MLLT3, FAM107B, MAML2, RNF38, CPNE8, SLC4A4, ELF2, R3HDM1, ARID1A, FBXO11, SLC39A11, MICU2, NFIA, USP7, CNTNAP3, ST6GAL2, ARHGAP26, CLINT1, ATG7, ZFYVE9, MORF4L1, BABAM2,
BTBD1, ATE1, MAGI2, NTN4, TBCK, LAMB1, SSH1, AHI1, BTRC, PPFIBP1, SYNRG, PLAUR, SLC6A4, DMXL2, NCOR1, PSMC4, PDS5A, CNOT10, AGAP1, QKI, PTK2, BICRAL, SOS1, BAZ1B, TMEM117,
DNAAF9, RERE, MGA, PCNX4, FRMD3, STAG2, MON2, FUBP1, ZNF652, PTPRJ, IL18, TJP1, PON2, RBFOX3, TAOK1, PLCB4, RNF149, TOM1L2, MARK3, APP, ALDH18A1, EYA4, ABCC3, AAGAB, ADGRL2,
TLK2, HECW1, CLASP2, AP3B1, SEC14L1, NARS2, MAP4K3, PARD3, UBE3C, SSH2, RSU1, RNASE12, TUT4, PARD3B, FGFR1, LRPPRC, DIAPH2, THSD4, XRN1, FDPS, SEMA3C, LARGE1, XRCC5, MYO10, GSPT1,
UBE2N, NCOA1, ARL15, CDC50A, SPPL3, CDKL5, LRRFIP2, FBXO17, DOCK5, LPP, MKLN1, ZFAND3, HRNR, UBE2E2, INPP4B, SLC20A1, HNRNPL, TAOK3, PRKCA, ATXN7L1, SNRNP200, IQCB1, ENOSF1, PGAP1, BIRC6,
FOXP1, ARHGAP12, NRG1, MYO1D, SPATS2, UACA, IBTK, VPS8, CATSPERB, CCDC91, ARIH1, KIAA1549, VPS51, KYNU, MYO9A, USP32, CLASRP, GMPS, ANAPC5, ITGA3, CHST11, TMTC2, POLE, NOSTRIN, CRK,
B4GALT4, NEK9, ZSWIM6, CADM1, VRK2, PALS1, PAPSS2, EIF4G3, JMJD1C, UBR1, PTTG1IP, METTL16, ADGRG6, MAP4K5, ANXA4, TRIP12, LGALS12, PIK3C2B, DOCK1, SNAP25, FAM168A, KLHL5, THSD7A, CCSER2, KIAA1671,
AVL9, GAPVD1, CNKSR3, DCBLD2, UBA2, SLC25A2, PTBP2, LUC7L, PDE8A, SINHCAF, PHLPP1, LIMD1, YTHDF3, SIPA1L1, PILRB, SAMD5, AXL, LTBP1, DGUOK, FNDC3B, PTPRM, ACACA, PPP4R1, GPRC5A, PDE10A,
IKBIP, EIF1AX, DYNC1H1, PACSIN2, DLGAP3, ACAP2, NPAS2, CPEB4, SCAPER, ITGB5, HSP90AA1, WARS1, UGDH, LIMCH1, PRKAA1, CTTN, COL4A5, RAI1, TBC1D8, TNPO2, AKT3, SHANK2, KLF12, ARHGEF3, ZFAND6,
ZNF609, ASH1L, DARS1, CLTC, TCF12, CUL1, TNRC6A, VWA8, ALG8, MIER1, SMYD3, PSMD1, SHLD1, RHOT1, INPP4A, KTN1, GATAD2A, C2CD5, PHF21A, CSTPP1, GPATCH2L, NUP205, PKN1, HELZ, RBFOX2,
PLEKHH2, HDAC8, TRA2A, RDH11, SIK3, DNAJC7, NAA15, MTUS1, SPRED2, ENAH, MYO1E, MAPK1IP1L, SCAF11, MYOF, UNK, IPO7, MYO1B, SENP6, FAM135A, PNPT1, DGKD, SCMH1, PER2, NBAS, POLA1,
TACC2, NEDD4, MTHFD1L, CTDSPL, FYCO1, NHSL1, VAPA, PDE4D, DHX34, SIPA1L3, MAP7, ARPC2, FARS2, ADCY9, SETBP1, AOPEP, MICAL3, PPP6R3, ASPH, SRPK2, ABCC4, AHCYL2, CMIP, KDM6A, CSGALNACT1,
HGD, NSRP1, LRBA, ERGIC1, USP6NL, MPRIP, E2F3, MAML3, GPCPD1, RDH10, PBRM1, TEAD1, PSMD14, CYP24A1, KRIT1, RAP1B, DENND5B, WDFY3, ETV6, TMEM41B, NBEA, BRWD3, POC1B, PEBP1, SAMD4B,
NCOA3, FAM13B, UBE2E1, GFPT1, TNPO1, EFNA5, DPY30, PTPRG, ATG10, ST3GAL2, ARHGEF2, EIPR1, ST7L, CSRP1, PCSK5, XIAP, BTBD9, MARCHF7, LRP6, PSME4, TRAPPC12, TPT1, LDHA, MSI2, RHPN2,
PTPN9, CNNM2, B4GALT5, MAPK1, PLA2G4A, ZDHHC17, ECPAS, VPS35L, AFAP1, GALNT2, TSPAN14, WWOX, ACOT7, PSD3, FSTL4, ATP2B1, KHDC4, EXT1, ANKRD13C, VPS54, PKP4, CLEC16A, PCDHB16, BRIP1, VMP1,
CYRIB, TXLNG, RASA2, FN1, FANCC, EEF1D, RNF4, MED13L, TNFRSF10B, KCNT2, FGD6, AGFG1, SPAG7, RAB10, EPS15, EML4, THRB, CACNA2D1, CNTN1, USP34, EHBP1, SLC38A2, FOXJ3, SMURF2, CNTNAP3B

Set: A549 WHI-P154 10UM 24H
